# STK31

Organism: Homo sapiens
Source: Harmonizome dataset LINCS L1000 CMAP CRISPR Knockout Consensus Signatures
Set type: gene perturbation
Association: gene-gene associations by differential expression of gene A following perturbation of gene B
Measurement: gene expression by L1000 assay

serine/threonine kinase 31. This gene is similar to a mouse gene that encodes a putative protein kinase with a tudor domain, and shows testis-specific expression. Alternative splicing results in multiple transcript variants encoding different isoforms. [provided by RefSeq, Jul 2008] (NCBI Entrez Gene Database, 56164)

Increased expression (250):
PCNA, LTF, S100A8, S100A9, BHLHE41, THBS2, TCN1, CSTA, GALNT14, CXCL8, S100P, PODXL, HSPA6, NOP56, PSCA, AKAP12, CCN2, CLDN10, IGLL1, TNFSF10, FERMT1, CX3CR1, OPHN1, BBOX1, SPRR3,
MSMB, PSMB9, VCAN, IL1RN, TNFAIP3, KRT15, CXCL5, DNTT, PLIN3, RRAGD, SLPI, IFIT3, S100A12, ALOX5AP, DKK1, HSPB1, RUNX1, LIMCH1, CLEC11A, FGF1, BAMBI, GPRC5A, FMO2, MNAT1, SERPINA1,
SERPINB3, KLF2, CRK, IFI44L, ZMAT3, PEBP1, RARRES1, KRT7, TSPAN1, MAL, BAALC, DIPK1A, TFF1, POSTN, RPL14, MUC5AC, LCN2, LGALS13, PDE4B, OLR1, SNRPB, SPARC, ADM, TRIM29, SERPINB1,
IFIT1, INHBA, PMP2, ASAP2, ALDH3B1, UPK1B, CHST15, PSMD10, BGN, UBE2L6, SRGN, TRIM16, TSPO, SERPINB2, OXTR, RCAN1, CEACAM5, PIP, TEX10, KRT13, ZEB2, ARHGDIB, HCLS1, GMDS, CREB3L1,
VPREB1, RHCG, KAZN, F3, CEMIP, LYZ, C5AR1, CD53, BTK, TSPAN8, MUC5B, C3, CAPN3, TYMS, OXA1L, HMGA1, QDPR, CYBB, PSMB7, NFKBIA, IRS2, SERPINB4, ERAP2, TRIM22, TBC1D4,
FABP7, ACAA1, PSMB8, PLAUR, TLR4, SERPINB5, PXDN, MPO, DAPK1, ETV5, SRSF5, PPP1R15A, TM4SF1, APOL1, CXCL1, SLC18A1, MEG3, MX2, UCHL1, S100A7, HSP90B2P, GPX1, CXCL10, RGS1, CRYAB,
ACTA2, CD9, PNMA2, SERPINE1, OAS1, ANOS1, CDS2, AFF1, COG7, SCD, PLAT, CSRP2, SH3BP4, BTN3A2, TFRC, TRAF3IP2, CLEC2B, ZBED2, SCGB2A2, IKBKE, DNAJB4, TMEM230, SLC4A4, ASAP1, DOK5,
LMCD1, CDH6, FOSL1, BTN3A1, HSD17B11, YBX3, LAPTM5, AK1, GBP1, IDH3B, PIP4K2B, AEBP1, RGS2, LRP4, ALDH7A1, IRF1, DNAJA1, SNHG14, ABCG1, RIN2, RGS4, ARHGEF6, FXYD5, AQP3, TCF4,
SCD5, ECM1, PMAIP1, GPI, AHSA1, LTBP2, IER3, ALDH1A3, TCTN2, PI3, RFTN1, COPS7A, HBEGF, TCTA, TMPRSS4, MSLN, SAMD4A, POLR3D, HERC6, SERPINB9, SYNE3, TAP1, ELANE, EPB41L1, MORC4,
ETHE1, RSL1D1, SET, SLC2A3, PRNP, COL10A1, NCK1, HNRNPF, IFITM3, APOL2, RAI14, TPM2, LHFPL6, POP5, NSFL1C, ERG, UNG, MCM5, NT5C2, PANK2, RGS5, RNASE3, MAP4, FPR1, RPP40

Decreased expression (249):
CLCA1, CADM1, RNASE1, ID1, FGFR2, SI, E2F2, SLC26A3, BRD4, HPGD, APLP2, DEFA5, IGFBP5, NIT1, GCG, TSPYL5, PCP4, REG3A, MT1M, CD40, FABP1, ZG16, SLC38A1, NPTX1, DEGS1,
PRKCB, CDC45, LSM5, CPE, MYBL1, NPTX2, SLC7A8, TXNIP, ARL4A, REG1A, HYOU1, SELENBP1, APOB, TPSAB1, SNX7, RPS4Y1, DEFA6, SNAP25, REG1B, DNAJB6, TMEM106C, TMEM106B, GLS, NELL2, SEMA3C,
EIF1AY, SLC30A1, ELF4, TGFBI, GUCA2A, NBPF10, TXNDC9, UGT2B17, PON2, PTP4A1, PDPK1, OPN3, IL13RA2, TAX1BP1, ITPR1, ALDOB, PIGB, ANXA4, SST, GSTM3, IL1R1, HGSNAT, SLC3A1, COXFA4, NIBAN1,
ITGAE, CPVL, KIF20A, HIC2, HSD17B2, LAPTM4B, P2RY14, SPTSSA, PRKCZ, KCNK3, TAX1BP3, KDM5D, PLAGL1, ANPEP, LYPLA1, CHN2, NR5A2, DSC1, SNAP29, SPINK1, SEZ6L2, IARS2, NOTCH2NLA, PLD3, STMN2,
TMEM14B, PBLD, NFE2L2, PENK, NEFH, FKBP9, PLP2, RNF115, SEPHS2, TMEM131, MMP2, PDGFD, MDK, UPP1, NDP, RAB33A, CRABP1, PRSS8, PHACTR2, DLX5, CDIPT, POLR3C, MS4A12, EPHX2, KRT20,
ZBTB16, HMGB1, BLTP2, BEX3, KRT1, SUN1, ACSL5, MEST, TSPAN4, DCPH1, MAOA, WSB1, PDIA4, APOD, SLC37A4, HMGB3, AMIGO2, MICAL2, MAD2L1, CPM, CEBPG, CTSZ, CEP15, EIF2AK2, PDE10A,
CHGA, CASP8, SLC26A2, PCLO, APOC3, RNF6, PDIA3, GARS1, USP13, COL4A5, ITPR3, HCRT, KAT2B, PHTF2, PDE2A, CCL19, PAFAH1B1, SDF4, UGT2B15, PANK3, DMBT1, ACKR1, HLA-DOB, RTN2, SIRT3,
CPB1, IFT57, ANKRD49, HIRA, PFDN4, DHRS11, ATP11B, ADAMDEC1, NINJ2, AKR1C3, F13A1, POGLUT2, COL4A2, SLC7A5, CDKN2C, KYAT3, GUCY1A1, DEPTOR, CSNK1A1, PID1, APOA1, PSAT1, TCFL5, ABL1, APBA2,
DPY19L1, GUSB, COMMD8, SPINK4, SKIC8, NKX2-1, CD209, CA4, MIR22HG, NELL1, ZFAND6, FKBP5, CNIH4, CHN1, BSG, RNF14, BCAT2, AGRN, DPT, IL10RA, BIRC2, ASNS, SGSM2, HABP2, SFRP1,
CLDN3, SCG5, SYT1, PCK2, MYO1D, TES, ING2, GDE1, REEP1, GPR88, ESR1, XPNPEP1, PSRC1, ADGRL2, UGT2A3, AGR2, GSTT1, GNG11, CCNE2, CA11, TAF15, ELAPOR1, TSPAN13, CDCA4

Link: https://ncbi.nlm.nih.gov/gene/56164
